# viomycin-7036

Organism: Homo sapiens
Source: Harmonizome dataset CMAP Signatures of Differentially Expressed Genes for Small Molecules
Set type: small molecule perturbation
Association: gene-small molecule associations by differential expression of gene following small molecule perturbation
Measurement: gene expression by microarray

Increased expression (98):
- NUP50 (nucleoporin 50)
- GLUD2 (glutamate dehydrogenase 2)
- IRF6 (interferon regulatory factor 6)
- MIIP (migration and invasion inhibitory protein)
- CA12 (carbonic anhydrase 12)
- LGALS4 (galectin 4)
- CRY2 (cryptochrome circadian regulator 2)
- SPPL2B (signal peptide peptidase like 2B)
- ENTPD4 (ectonucleoside triphosphate diphosphohydrolase 4)
- ZFTRAF1 (zinc finger TRAF-type and ring finger containing 1)
- C14orf132 (chromosome 14 open reading frame 132)
- MAP2K5 (mitogen-activated protein kinase kinase 5)
- GUSBP3 (GUSB pseudogene 3)
- TFDP2 (transcription factor Dp-2)
- CREBZF (CREB/ATF bZIP transcription factor)
- ITGA6 (integrin subunit alpha 6)
- ARNT (aryl hydrocarbon receptor nuclear translocator)
- ARHGEF26 (Rho guanine nucleotide exchange factor 26)
- STC1 (stanniocalcin 1)
- NF1 (neurofibromin 1)
- H1-3 (H1.3 linker histone, cluster member)
- RPL23AP32 (ribosomal protein L23a pseudogene 32)
- FBXL18 (F-box and leucine rich repeat protein 18)
- NDUFAF7 (NADH:ubiquinone oxidoreductase complex assembly factor 7)
- IFT27 (intraflagellar transport 27)
- N4BP3 (NEDD4 binding protein 3)
- SEMA4G (semaphorin 4G)
- MXD4 (MAX dimerization protein 4)
- PDLIM7 (PDZ and LIM domain 7)
- SIPA1 (signal-induced proliferation-associated 1)
- QKI (QKI, KH domain containing RNA binding)
- TRIO (trio Rho guanine nucleotide exchange factor)
- FZD1 (frizzled class receptor 1)
- SH2B3 (SH2B adaptor protein 3)
- MLX (MAX dimerization protein MLX)
- LIG3 (DNA ligase 3)
- ANKRD26 (ankyrin repeat domain 26)
- ALS2CL (ALS2 C-terminal like)
- H2BC4 (H2B clustered histone 4)
- CCDC186 (coiled-coil domain containing 186)
- ARHGEF11 (Rho guanine nucleotide exchange factor 11)
- MGC12488
- AP1S2 (adaptor related protein complex 1 subunit sigma 2)
- CBX8 (chromobox 8)
- PTPN21 (protein tyrosine phosphatase non-receptor type 21)
- TAF15 (TATA-box binding protein associated factor 15)
- DSTYK (dual serine/threonine and tyrosine protein kinase)
- C2orf68 (chromosome 2 open reading frame 68)
- PATZ1 (POZ/BTB and AT hook containing zinc finger 1)
- S100A9 (S100 calcium binding protein A9)
- PIN4 (peptidylprolyl cis/trans isomerase, NIMA-interacting 4)
- PCDHA9 (protocadherin alpha 9)
- GAB1 (GRB2 associated binding protein 1)
- SRC (SRC proto-oncogene, non-receptor tyrosine kinase)
- DNAJB12 (DnaJ heat shock protein family (Hsp40) member B12)
- ARAP1 (ArfGAP with RhoGAP domain, ankyrin repeat and PH domain 1)
- LMNB1 (lamin B1)
- SLC27A6 (solute carrier family 27 member 6)
- DNMBP (dynamin binding protein)
- PARVA (parvin alpha)
- PLAGL1 (PLAG1 like zinc finger 1)
- MSMB (microseminoprotein beta)
- MMP14 (matrix metallopeptidase 14)
- SPOCK2 (SPARC (osteonectin), cwcv and kazal like domains proteoglycan 2)
- PIN1 (peptidylprolyl cis/trans isomerase, NIMA-interacting 1)
- MR1 (major histocompatibility complex, class I-related)
- LIN7A (lin-7 cell polarity scaffold A)
- APOC1 (apolipoprotein C1)
- SLC15A2 (solute carrier family 15 member 2)
- ZNF609 (zinc finger protein 609)
- ZNF839 (zinc finger protein 839)
- PTPRF (protein tyrosine phosphatase receptor type F)
- VEGFB (vascular endothelial growth factor B)
- ZBTB22 (zinc finger and BTB domain containing 22)
- MFSD11 (major facilitator superfamily domain containing 11)
- HFE (homeostatic iron regulator)
- JAKMIP2 (janus kinase and microtubule interacting protein 2)
- MCM3AP (minichromosome maintenance complex component 3 associated protein)
- FARP1 (FERM, ARH/RhoGEF and pleckstrin domain protein 1)
- FZD7 (frizzled class receptor 7)
- SAV1 (salvador family WW domain containing protein 1)
- IKZF1 (IKAROS family zinc finger 1)
- ULK2 (unc-51 like autophagy activating kinase 2)
- KRAS (KRas proto-oncogene, GTPase)
- POLH (DNA polymerase eta)
- SIDT2 (SID1 transmembrane family member 2)
- SBNO2 (strawberry notch homolog 2)
- IL17RA (interleukin 17 receptor A)
- PDCD4 (programmed cell death 4)
- ATF6B (activating transcription factor 6 beta)
- CYP3A4 (cytochrome P450 family 3 subfamily A member 4)
- ZMYND8 (zinc finger MYND-type containing 8)
- ODAD2 (outer dynein arm docking complex subunit 2)
- RRBP1 (ribosome binding protein 1)
- MEGF9 (multiple EGF like domains 9)
- PPP3R1 (protein phosphatase 3 regulatory subunit B, alpha)
- ATG13 (autophagy related 13)
- DGAT1 (diacylglycerol O-acyltransferase 1)

Decreased expression (99):
GAMT, PODXL, TMEM121, TUBA3C, DDIT4, ASB9, DACH1, MYL5, IRF2BP1, TIGD6, TMA16, KRT13, ITGA5, ZNF665, LIG4, SCUBE2, HLA-J, VCPIP1, MINDY3, SLC12A7, PDLIM2, CDON, SLC9A2, EGLN3, POLL,
CLN6, IL15RA, RIN2, PARD6A, ATP8B2, XYLT2, HDHD3, HPS6, DNAJB2, ALDH1B1, ATP11B, ARHGAP5, DSPP, ABCA7, FLT4, ULBP2, DDX31, GAN, TRAIP, STARD13, LSM14B, CHAC1, ELSPBP1, TINF2, C11orf16,
H2AC8, DGCR11, GPATCH3, TMC7, ATAD3A, MITF, TRMT2A, NPFFR1, ZSCAN26, IQSEC2, LYL1, RASSF1, MAP1S, KDM8, CLDN9, METTL1, ITGA2, EFNA3, LYPD1, RPRM, CDH10, NUP42, CEP85, GPR68, PLEKHG6,
RANGRF, TXLNA, RHPN1-AS1, TMEM212, PRICKLE3, GDAP2, CUEDC1, DDX54, EML4, BCAS1, CEMIP2, SUZ12P1, NBEAL2, ATF7IP2, KCTD20, MAGEF1, LNPEP, CIAO3, MTA2, METTL2B, CDK20, MBTPS2, LIN7B, TMEM127
